BRD-K20755323_-666_PC3_6.0_h_40.0_um
Homo sapiens, Harmonizome dataset LINCS L1000 CMAP Signatures of Differentially Expressed Genes for Small Molecules

Set type: small molecule perturbation
Association: gene-small molecule associations by differential expression of gene following small molecule perturbation
Measurement: gene expression by L1000 assay

Increased expression (44):
AKR1C3 ARHGEF2 CD163 CP CXCL13 CYP1B1 DDIT3 DDIT4 DNAJB9 FTH1 GDF15 GPM6B HERPUD1 HMOX1 HSPA5 HYOU1 LIMCH1 LMO4 LTF MANF MAP7 MICAL2 NDRG2 NEAT1 NUPR1
PCK2 PDIA3 PMAIP1 PTGS2 RARRES1 S100A9 S100P SAT1 SEC63 SEL1L3 SEPTIN9 SERPINA1 SERPINE2 SLC7A11 SQSTM1 STC2 TRIB3 VCAM1 XBP1

Decreased expression (22):
FLRT2, PBX3, ADH5, FABP4, SNX7, MGLL, SMAD3, EFNB2, ALDH1A3, ID4, ACKR3, ID3, PLK1, TNS1, G0S2, 1060P11.3, TOP2A, SOX11, DLC1, LYPD1, TLE4, CCND1
